# LJP006 SKBR3 3H-torin-1-10

Organism: Homo sapiens
Source: Enrichr library LINCS L1000 Chem Pert
Set type: genes differentially expressed after treatment with a drug or compound
Resource: https://clue.io/

Up-regulated or higher (65):
WEE1 MAPKAPK5 TNFAIP3 CD55 TUFT1 PROS1 MAGEA3 CDKN1A LGALS4 OSER1 GOLGA8A IL6 STX1A H2BC8 EVL PF4 ICAM1 BACE2 TXNIP IL6ST TSC22D3 SLC19A2 FOXO3 KLF6 DLK1
BTG1 PPIE COL10A1 GADD45B ZNF217 ATF3 GPRC5A AMIGO2 MAGEA6 MAMLD1 LDLR CLDN4 CCL20 SLC35A3 TICAM1 C3orf52 LSM5 ME1 FBP1 GNG12 SLC38A1 RSRP1 MX2 ANK3 PSD3
GADD45A DENND2D KRT81 TIPARP ETS2 EDN1 HNMT PDLIM5 NFKBIA CDKN1B OPN3 CCL2 ADGRG6 SPTLC2 DDIT4

Down-regulated or lower (70):
- ADIRF (adipogenesis regulatory factor)
- AKR7A2 (aldo-keto reductase family 7 member A2)
- ALDH3A2 (aldehyde dehydrogenase 3 family member A2)
- APP (amyloid beta precursor protein)
- AQP3 (aquaporin 3 (Gill blood group))
- C3 (complement C3)
- CAMK2N1 (calcium/calmodulin dependent protein kinase II inhibitor 1)
- CAV2 (caveolin 2)
- CDC25A (cell division cycle 25A)
- CFB (complement factor B)
- CLDN10 (claudin 10)
- CLU (clusterin)
- COL3A1 (collagen type III alpha 1 chain)
- COL4A5 (collagen type IV alpha 5 chain)
- CP (ceruloplasmin)
- CPE (carboxypeptidase E)
- CTSH (cathepsin H)
- CXCL14 (C-X-C motif chemokine ligand 14)
- EIF5A (eukaryotic translation initiation factor 5A)
- EPHA3 (EPH receptor A3)
- EPHX1 (epoxide hydrolase 1)
- FABP5 (fatty acid binding protein 5)
- FCER1A (Fc epsilon receptor Ia)
- FLT1 (fms related receptor tyrosine kinase 1)
- GJA1 (gap junction protein alpha 1)
- GNAI1 (G protein subunit alpha i1)
- GPX3 (glutathione peroxidase 3)
- HSPA1A (heat shock protein family A (Hsp70) member 1A)
- ID1 (inhibitor of DNA binding 1)
- ID3 (inhibitor of DNA binding 3)
- ISG15 (ISG15 ubiquitin like modifier)
- JADE2 (jade family PHD finger 2)
- KCNMA1 (potassium calcium-activated channel subfamily M alpha 1)
- KRT5 (keratin 5)
- LTF (lactotransferrin)
- MAOA (monoamine oxidase A)
- NT5DC2 (5'-nucleotidase domain containing 2)
- PBX2 (PBX homeobox 2)
- PCOLCE2 (procollagen C-endopeptidase enhancer 2)
- PCP4 (Purkinje cell protein 4)
- PECAM1 (platelet and endothelial cell adhesion molecule 1)
- PGAM1 (phosphoglycerate mutase 1)
- PI3 (peptidase inhibitor 3)
- PIK3R3 (phosphoinositide-3-kinase regulatory subunit 3)
- PODXL (podocalyxin like)
- PPP1R3C (protein phosphatase 1 regulatory subunit 3C)
- PSIP1 (PC4 and SRSF1 interacting protein 1)
- PTGIS (prostaglandin I2 synthase)
- RARRES1 (retinoic acid receptor responder 1)
- RBP1 (retinol binding protein 1)
- RCAN2 (regulator of calcineurin 2)
- RGS5 (regulator of G protein signaling 5)
- RXRA (retinoid X receptor alpha)
- S100A7 (S100 calcium binding protein A7)
- SFN (stratifin)
- SLC16A3 (solute carrier family 16 member 3)
- SLC4A4 (solute carrier family 4 member 4)
- SPAG4 (sperm associated antigen 4)
- SYNPO (synaptopodin)
- TAX1BP3 (Tax1 binding protein 3)
- TBX2 (T-box transcription factor 2)
- TF (transferrin)
- THBS4 (thrombospondin 4)
- TMEM14A (transmembrane protein 14A)
- TNNC1 (troponin C1, slow skeletal and cardiac type)
- VAMP3 (vesicle associated membrane protein 3)
- VOPP1 (VOPP1 WW domain binding protein)
- YBX3 (Y-box binding protein 3)
- YWHAE (tyrosine 3-monooxygenase/tryptophan 5-monooxygenase activation protein epsilon)
- ZMIZ1 (zinc finger MIZ-type containing 1)
